Organism: Homo sapiens
Source: Enrichr library MCF7 Perturbations from GEO
Set type: genes differentially expressed in MCF7 cells after a perturbation
Resource: http://www.ncbi.nlm.nih.gov/geo/

Up-regulated or higher (368):
A2M-AS1, ABCA12, ABCG2, ABRAXAS1, ACACB, ACAT2, ACTRT3, ADAM32, ADGRD1, AHSA2P, ALDOC, ANKRA2, ANKRD36, ANKRD36B, ANXA6, APH1B, ARHGAP36, ARSG, ASPM, ATL1, ATRNL1, BBS12, BCLAF3, BEX4, BLNK,
BOD1L1, BRINP3, BST2, C12orf60, C17orf100, C2orf76, C5AR1, C8orf44, C8orf88, C9ORF38, CAB39L, CALCR, CALY, CAMK2D, CASP7, CD44, CDC42-IT1, CDKN2B, CEP290, CHP1, CLIC3, CLK4, CLTRN, CMPK2, COL16A1,
CPAMD8, CPE, CPT1C, CSTA, CXCL12, CYP24A1, CYP2A13, CYP2J2, CYP51A1, DCLK1, DDIT4, DDX43, DDX60, DDX60L, DEPDC1-AS1, DFFB, DHCR7, DHFR2, DIRAS2, DISC1, DKFZP586B0319, DLEU2, DNAJC12, DORIP1, DPY19L2,
DUBR, DYNLRB2, EEIG2, EFCAB7, EHHADH, EID2B, ELAPOR1, ELOVL6, ENO1-AS1, ENPP4, ENPP5, EOGT, EP300-AS1, EPHA7, EPHX2, ESCO1, F9, FAM185A, FAM194C, FAM221A, FBXL2, FDFT1, FDPS, FGFBP2, FGFBP3,
FILIP1L, FMR1NB, FRG1BP, FRMD6-AS1, FUT8-AS1, FZD9, GALNT4, GBP2, GBP3, GMCL2, GNAS-AS1, GNGT1, GOLGA8H, GPER1, GPR158, GPR68, GPX8, H1-9P, H2AC11, H2AC16, H2AC17, H2AC6, H2AC7, H2AC8, H2BC11,
H2BC4, H3C10, H3C2, H3C6, HAMP, HHAT, HINT3, HMGA1P4, HMGCR, HMGCS1, HOTAIR, HOXD12, HSD17B11, HSD17B6, HSD17B7, ID2B, IDI1, IDI2-AS1, IFI27L1, IFI44, IFI44L, IFI6, IFIH1, IFIT1, IFIT2,
IFIT3, IFNW1, IL22RA1, INSIG1, IQCC, ISG20, ITPR1-DT, KYAT3, LDAF1, LINC00466, LINC00992, LINC01003, LINC01087, LINC03124, LNX1, LOC100129104, LOC100129516, LOC100129550, LOC100130360, LOC100130642, LOC100131564, LOC100133039, LOC100287497, LOC100287590, LOC100287628,
LOC100288092, LOC100289026, LOC100289049, LOC100505728, LOC100505880, LOC100505942, LOC100506090, LOC100506295, LOC100506325, LOC100506501, LOC100506661, LOC100506828, LOC100506831, LOC100506966, LOC100506979, LOC100507025, LOC100507100, LOC100507153, LOC100507265, LOC100507328, LOC100508968, LOC100509558, LOC100510093, LOC100510356, LOC100510377,
LOC100510542, LOC100510649, LOC100996579, LOC101927204, LOC101927359, LOC154761, LOC254896, LOC283357, LOC283683, LOC284513, LOC389765, LOC441179, LOC648556, LOC653602, LOC727916, LOC729580, LPGAT1, LPIN1, LRIG3, LSS, LURAP1L, LXN, MALAT1, MATCAP2, MGC12488,
MICAL2, MIR9-2HG, MMP26, MPPED2, MSMB, MSMO1, MTCP1, MVD, MX1, MYH3, MYL5, MYO16, N4BP2L2, NEAT1, NFAT5, NHLRC3, NMI, NOS3, NPTN-IT1, NR4A2, NRBP2, NSDHL, NTN4, NUCB2, NUDT12,
NUP50-DT, NUPR1, OAS1, OLMALINC, PARD6B, PCAT6, PCDHB10, PCDHB14, PCDHB16, PCDHB8, PCP4, PDCD4-AS1, PGBD1, PHF11, PHKA1-AS1, PHKB, PIERCE2, PIP4P2, PLCD4, PLEKHA4, PLGLA, PLGLB1, PMAIP1, PNISR, PPP1R3C,
PROS1, PRR15, PSMB8, PTGR2, PTPN13, PUS3, QPRT, RAB26, RAMP3, RBFADN, RBM14-RBM4, RBP7, RIGI, RLN2, RNF139-DT, ROBO1, RSRP1, RUNDC3B, RUSC1-AS1, S100A14, SAMD9, SAT1, SAT2, SCD, SECISBP2L,
SELENOP, SEMA3G, SEMA6A, SERAC1, SERTAD3, SGK1, SIPA1L1, SLC25A21-AS1, SLC2A6, SLC35E2A, SLX4IP, SMA4, SNHG5, SNORA21, SNORA65, SNX16, SORCS2, SPAG1, SPOCD1, SQLE, ST8SIA4, STARD4, STAT1, SYT1, TEFM,
TENT2, TET2, TH, THRSP, TM7SF2, TMC4, TMEM102, TMEM170B, TNFRSF10C, TNFRSF11A, TNFSF10, TRANK1, TRMT13, TSPAN10, TTC14, UBE2L6, USP3-AS1, VLDLR, VPS13B, WDSUB1, WNT2B, XKRX, ZBED11, ZBED6, ZEB1-AS1,
ZG16B, ZMAT1, ZNF112, ZNF182, ZNF256, ZNF302, ZNF383, ZNF420, ZNF561, ZNF571, ZNF616, ZNF630, ZNF700, ZNF813, ZNF83, ZRSR2P1, ZSWIM8, ZSWIM9

Down-regulated or lower (232):
ABCB8, ACTB, ACTBP9, ADAD2, ADAM20, ADAM21, ANGPT4, APCDD1, ARL5C, BARX2, BFSP2, BHLHE23, BSN-DT, C1orf105, C8G, CALB2, CBLL2, CCDC177, CDSN, CELA3A, CFAP47, CHIA, CIMIP2C, CLCN1, CLEC3A,
CMTM7, CNR2, COL12A1, COL5A1, CORO1A, CPA2, CRY2, CRYAA, CRYBB1, CSMD2-AS1, CST8, CTXN1, CXCL14, DCST1, DENND2B, DGKK, DHRS2, DIPK1C, DNAJC9-AS1, DOK7, EFEMP1, EFHD1, EGR1, EGR3, ENHO,
ERICH3-AS1, FABP3P2, FAM138C, FAM53B-AS1, FAM95A, FATE1, FGF10-AS1, FGF16, FGF3, FLJ20712, FLJ30064, FNDC7, FOXI1, FSD1, GAB4, GALNT8, GALR3, GJA10, GPR62, GPRC5D, GSTM5, GUSBP5, H19, HAVCR1P1, HDGFL1,
HHIP-AS1, HOXC-AS3, HOXC10, HPN, IDO1, IGSF22, IL24, IL27, JARID2-AS1, KCNK5, KCNN1, KIR3DS1, KISS1R, KLHL30-AS1, KLK11, KLK6, LAMB1, LAMP5, LBX2-AS1, LCN15, LGALS13, LINC00317, LINC00668, LINC00705, LINC00858,
LINC00917, LINC00942, LINC01193, LMNB2, LMTK1, LOC100129648, LOC100130872, LOC100131015, LOC100133089, LOC100287105, LOC100293561, LOC100422781, LOC100499221, LOC100505808, LOC100506271, LOC100506725, LOC100506802, LOC100510451, LOC101927159, LOC101927623, LOC101927650, LOC101929549, LOC101929897, LOC151657, LOC158402,
LOC284788, LOC400568, LOC440602, LOC729162, LRRC32, LRRC36, LUZP4, LY6E, LY86, MAS1, MIR503, MKNK1-AS1, MOS, MRGPRX2, MT1HL1, MT2A, MT4, MYOM2, NAALADL1, NAGS, NDNF, NMUR2, NPHS2, NRGN, NT5E,
OMG, OR2S2, OVOL3, P2RY4, PCDHAC2, PCDHGA9, PCOLCE-AS1, PDE6G, PDYN, PGLYRP4, PIN1P1, PLEKHO2, PLPP7, POM121L2, PRDM12, PRR34, PRR35, PSAPL1, PTGES, PZP, RAB36, RASD2, RASGRP1, REG1CP, RIPK3,
RLBP1, RNF208, SAA4, SEMA5B, SH3GL1P2, SIM2, SLC16A9, SLC18A3, SLC25A48, SLC26A2, SLC7A5, SLN, SNHG28, SNTA1, SP6, SP7, SPATA3-AS1, SPATS1, SPECC1L, SRRM2-AS1, STMP1, STX1B, TAGLN3, TEAD4, TFDP3,
TINAGL1, TM4SF5, TMC1, TMEM158, TMEM38A, TMEM45B, TMEM72-AS1, TMEM95, TMPRSS11D, TOP3B, TPSG1, TREML1, TRIM68, TRMT2A, TSPAN11, TSPAN4, TSPEAR-AS1, TSPO2, TSPOAP1, TTLL13, UGDH, UPP1, VIPR1, WDR24, XAGE-4,
ZFP57, ZIM2, ZNF526, ZNF561-AS1, ZNF582, ZNF662, ZSWIM2

Gene list: 17β-estradiol and et GSE46924 mcf7:10
Study: GSE46924
